Gene list: CPC001 VCAP 24H-strophanthidin-10.0
Species: Homo sapiens
Database: Enrichr library LINCS L1000 Chem Pert
Set type: genes differentially expressed after treatment with a drug or compound
Resource: https://clue.io/

Up-regulated or higher (104):
- AASS (aminoadipate-semialdehyde synthase)
- ABCA2 (ATP binding cassette subfamily A member 2)
- ABCA3 (ATP binding cassette subfamily A member 3)
- ABCC6 (ATP binding cassette subfamily C member 6)
- ABCC8 (ATP binding cassette subfamily C member 8)
- ADAMTS7 (ADAM metallopeptidase with thrombospondin type 1 motif 7)
- ADAMTS8 (ADAM metallopeptidase with thrombospondin type 1 motif 8)
- ADRA2A (adrenoceptor alpha 2A)
- AK2 (adenylate kinase 2)
- AKT1 (AKT serine/threonine kinase 1)
- ALDH9A1 (aldehyde dehydrogenase 9 family member A1)
- ALDOA (aldolase, fructose-bisphosphate A)
- ALOX5AP (arachidonate 5-lipoxygenase activating protein)
- ANP32A (acidic nuclear phosphoprotein 32 family member A)
- APOE (apolipoprotein E)
- ASIC2 (acid sensing ion channel subunit 2)
- ATP2B1 (ATPase plasma membrane Ca2+ transporting 1)
- B9D2 (B9 domain containing 2)
- BET1 (Bet1 golgi vesicular membrane trafficking protein)
- C11orf71 (chromosome 11 open reading frame 71)
- CAPN10 (calpain 10)
- CAPRIN1 (cell cycle associated protein 1)
- CCDC144A (coiled-coil domain containing 144A)
- CCDC59 (coiled-coil domain containing 59)
- CCKAR (cholecystokinin A receptor)
- CCT8L2 (chaperonin containing TCP1 subunit 8 like 2)
- CDC14A (cell division cycle 14A)
- CDKN2D (cyclin dependent kinase inhibitor 2D)
- CEP72 (centrosomal protein 72)
- CFH (complement factor H)
- CLCNKB (chloride voltage-gated channel Kb)
- CLEC1B (C-type lectin domain family 1 member B)
- CLEC7A (C-type lectin domain containing 7A)
- CLOCK (clock circadian regulator)
- DCAF11 (DDB1 and CUL4 associated factor 11)
- DCAF8 (DDB1 and CUL4 associated factor 8)
- DDX28 (DEAD-box helicase 28)
- DNAJC6 (DnaJ heat shock protein family (Hsp40) member C6)
- DPM2 (dolichyl-phosphate mannosyltransferase subunit 2, regulatory)
- DTNA (dystrobrevin alpha)
- EHD2 (EH domain containing 2)
- EIF5A (eukaryotic translation initiation factor 5A)
- ELSPBP1 (epididymal sperm binding protein 1)
- EN2 (engrailed homeobox 2)
- EPHX2 (epoxide hydrolase 2)
- EPS15 (epidermal growth factor receptor pathway substrate 15)
- FGA (fibrinogen alpha chain)
- FOXF1 (forkhead box F1)
- FOXI1 (forkhead box I1)
- GFAP (glial fibrillary acidic protein)
- GNAT1 (G protein subunit alpha transducin 1)
- HDAC6 (histone deacetylase 6)
- HFE (homeostatic iron regulator)
- HTR2C (5-hydroxytryptamine receptor 2C)
- HTR3A (5-hydroxytryptamine receptor 3A)
- IL15 (interleukin 15)
- IQGAP1 (IQ motif containing GTPase activating protein 1)
- ITGA6 (integrin subunit alpha 6)
- ITGB5 (integrin subunit beta 5)
- ITGBL1 (integrin subunit beta like 1)
- ITPKC (inositol-trisphosphate 3-kinase C)
- ITPR1 (inositol 1,4,5-trisphosphate receptor type 1)
- KLHDC8A (kelch domain containing 8A)
- L1CAM (L1 cell adhesion molecule)
- LILRB3 (leukocyte immunoglobulin like receptor B3)
- LMO4 (LIM domain only 4)
- LOXL2 (lysyl oxidase like 2)
- MAPKBP1 (mitogen-activated protein kinase binding protein 1)
- MELK (maternal embryonic leucine zipper kinase)
- NOX4 (NADPH oxidase 4)
- NPR2 (natriuretic peptide receptor 2)
- NPRL3 (NPR3 like, GATOR1 complex subunit)
- NR4A3 (nuclear receptor subfamily 4 group A member 3)
- NRP1 (neuropilin 1)
- NRP2 (neuropilin 2)
- NTRK2 (neurotrophic receptor tyrosine kinase 2)
- OPRM1 (opioid receptor mu 1)
- PDE4DIP (phosphodiesterase 4D interacting protein)
- PDK3 (pyruvate dehydrogenase kinase 3)
- PGM5 (phosphoglucomutase 5)
- PIGF (phosphatidylinositol glycan anchor biosynthesis class F)
- PLEKHH3 (pleckstrin homology, MyTH4 and FERM domain containing H3)
- PPFIBP2 (PPFIB scaffold protein 2)
- PPIL2 (peptidylprolyl isomerase like 2)
- PRCP (prolylcarboxypeptidase)
- PTGDR (prostaglandin D2 receptor)
- PUS7L (pseudouridine synthase 7 like)
- QKI (QKI, KH domain containing RNA binding)
- RHOV (ras homolog family member V)
- SIRT3 (sirtuin 3)
- SPAG7 (sperm associated antigen 7)
- ST8SIA3 (ST8 alpha-N-acetyl-neuraminide alpha-2,8-sialyltransferase 3)
- TALDO1 (transaldolase 1)
- TANC2 (tetratricopeptide repeat, ankyrin repeat and coiled-coil containing 2)
- TCF12 (transcription factor 12)
- TM6SF1 (transmembrane 6 superfamily member 1)
- TMPRSS3 (transmembrane serine protease 3)
- TRPM3 (transient receptor potential cation channel subfamily M member 3)
- WASHC3 (WASH complex subunit 3)
- WSB1 (WD repeat and SOCS box containing 1)
- XK (X-linked Kx blood group antigen, Kell and VPS13A binding protein)
- ZNF10 (zinc finger protein 10)
- ZWINT (ZW10 interacting kinetochore protein)
- ZXDB (zinc finger X-linked duplicated B)

Down-regulated or lower (89):
- ABCD1 (ATP binding cassette subfamily D member 1)
- ACSL3 (acyl-CoA synthetase long chain family member 3)
- ACSL5 (acyl-CoA synthetase long chain family member 5)
- ADGRB3 (adhesion G protein-coupled receptor B3)
- ADORA3 (adenosine A3 receptor)
- ADPRM (ADP-ribose/CDP-alcohol diphosphatase, manganese dependent)
- AFF1 (ALF transcription elongation factor 1)
- AKAP13 (A-kinase anchoring protein 13)
- ALDH18A1 (aldehyde dehydrogenase 18 family member A1)
- AQP4 (aquaporin 4)
- ARFGAP1 (ARF GTPase activating protein 1)
- ART3 (ADP-ribosyltransferase 3 (inactive))
- ASIC3 (acid sensing ion channel subunit 3)
- ASRGL1 (asparaginase and isoaspartyl peptidase 1)
- ATM (ATM serine/threonine kinase)
- ATP2B2 (ATPase plasma membrane Ca2+ transporting 2)
- AURKA (aurora kinase A)
- BATF (basic leucine zipper ATF-like transcription factor)
- BCAT1 (branched chain amino acid transaminase 1)
- BCKDHB (branched chain keto acid dehydrogenase E1 subunit beta)
- BID (BH3 interacting domain death agonist)
- BNC2 (basonuclin zinc finger protein 2)
- C3orf36 (chromosome 3 putative open reading frame 36)
- CA9 (carbonic anhydrase 9)
- CALM3 (calmodulin 3)
- CAMKK2 (calcium/calmodulin dependent protein kinase kinase 2)
- CBLB (Cbl proto-oncogene B)
- CD14 (CD14 molecule)
- CD4 (CD4 molecule)
- CD84 (CD84 molecule)
- CDC25A (cell division cycle 25A)
- CDC42 (cell division cycle 42)
- CDS2 (CDP-diacylglycerol synthase 2)
- CETN3 (centrin 3)
- CHST4 (carbohydrate sulfotransferase 4)
- CLIC4 (CLIC family member 4)
- COPB2 (coat protein complex I subunit beta 2)
- CPNE1 (copine 1)
- CPNE3 (copine 3)
- CPNE6 (copine 6)
- CRHR2 (corticotropin releasing hormone receptor 2)
- CROCC (ciliary rootlet coiled-coil, rootletin)
- CYP2A13 (cytochrome P450 family 2 subfamily A member 13)
- DCTN1 (dynactin subunit 1)
- DDR1 (discoidin domain receptor tyrosine kinase 1)
- DKC1 (dyskerin pseudouridine synthase 1)
- DLK2 (delta like non-canonical Notch ligand 2)
- DSG2 (desmoglein 2)
- EPRS1 (glutamyl-prolyl-tRNA synthetase 1)
- ERBB2 (erb-b2 receptor tyrosine kinase 2)
- ETHE1 (ETHE1 persulfide dioxygenase)
- ETS2 (ETS proto-oncogene 2, transcription factor)
- FBXO11 (F-box protein 11)
- FMO5 (flavin containing dimethylaniline monoxygenase 5)
- FN3K (fructosamine 3 kinase)
- GOLPH3L (golgi phosphoprotein 3 like)
- GPATCH8 (G-patch domain containing 8)
- GPR161 (G protein-coupled receptor 161)
- GRB10 (growth factor receptor bound protein 10)
- GUK1 (guanylate kinase 1)
- HMBS (hydroxymethylbilane synthase)
- ID2 (inhibitor of DNA binding 2)
- IGF2BP2 (insulin like growth factor 2 mRNA binding protein 2)
- IGF2R (insulin like growth factor 2 receptor)
- IGSF3 (immunoglobulin superfamily member 3)
- LYRM1 (LYR motif containing 1)
- NIBAN1 (niban apoptosis regulator 1)
- NRIP1 (nuclear receptor interacting protein 1)
- OXCT1 (3-oxoacid CoA-transferase 1)
- PGRMC1 (progesterone receptor membrane component 1)
- PROS1 (protein S)
- PSME1 (proteasome activator subunit 1)
- RAB11B (RAB11B, member RAS oncogene family)
- RRP8 (ribosomal RNA processing 8)
- SEC61A2 (SEC61 translocon subunit alpha 2)
- SKP1 (S-phase kinase associated protein 1)
- SMNDC1 (survival motor neuron domain containing 1)
- SNCA (synuclein alpha)
- SNTB2 (syntrophin beta 2)
- STXBP2 (syntaxin binding protein 2)
- TARBP1 (tRNA guanosine 2 -O-methyltransferase TARBP1)
- TEDC2 (tubulin epsilon and delta complex 2)
- TENT4A (terminal nucleotidyltransferase 4A)
- TGFBR2 (transforming growth factor beta receptor 2)
- TMEM259 (transmembrane protein 259)
- ZMYM2 (zinc finger MYM-type containing 2)
- ZNF83 (zinc finger protein 83)
- ZNF862 (zinc finger protein 862)
- ZNF91 (zinc finger protein 91)
